Gene list: LJP006 HT29 24H-dasatinib-0.04
Species: Homo sapiens
Database: Enrichr library LINCS L1000 Chem Pert
Set type: genes differentially expressed after treatment with a drug or compound
Resource: https://clue.io/

Up-regulated or higher (72):
ABAT ABHD2 AGT ANK3 ANXA3 ARMCX1 ATP9A CAPN3 CCNG1 CDH1 CDKN1C CLDN18 CSGALNACT1 CTSH DAB2 DNAJB2 DSP ELF1 ERBB3 FAXDC2 FOXO3 FOXO4 GSN HERC6 IARS2
IFI27 IFIT1 IFITM3 JUN KRT7 LCN2 LXN MVP NFIB NUPR1 OPTN ORAI3 PDLIM5 PDZK1IP1 PDZRN3 PEBP1 PERP PHYH PROM1 PYCARD QPRT REG1A RPS11 S100A11 SELENBP1
SELENOP SERPINA1 SESN1 SLC44A4 SLPI SOX4 SOX9 SSR4 TACSTD2 TARP TGFBR3 TMT1A TNFSF10 TOX3 TRAPPC6A TRIM2 TSPAN1 TXNIP USH1C VAT1 VDAC1 WDTC1

Down-regulated or lower (67):
CILP UCHL1 TMEM70 LPAR1 SRM NRGN ASNS AMD1 SCGB2A2 HMGB2 IGF2BP3 IRF1 MYBL1 DTL CPE IL13RA2 IER5 SMAD1 TMEM158 FOSL1 CXCL9 HLA-DQA1 CDC25A CA2 FABP5
GINS2 TUBB2A GBP1 THY1 HSPA6 CHI3L1 CDC6 CHST2 HOPX IGHM CLC FKBP5 EREG RRM2 TCIM RFC5 NPTX2 CREB1 CYCS BIRC3 HIGD1A CLU CENPU GJA1 AREG
TMPO CSTA BARD1 SPINK2 NETO2 BTG3 CLGN ODC1 C6orf62 BLMH PPBP SLC20A1 DUSP6 ITGA4 LSM1 GTPBP8 HPRT1
